Organism: Homo sapiens
Source: Enrichr library LINCS L1000 Chem Pert
Set type: genes differentially expressed after treatment with a drug or compound
Resource: https://clue.io/

Up-regulated or higher (46):
- ADCYAP1 (adenylate cyclase activating polypeptide 1)
- ADH5 (alcohol dehydrogenase 5 (class III), chi polypeptide)
- ALOX5AP (arachidonate 5-lipoxygenase activating protein)
- AOX1 (aldehyde oxidase 1)
- ASRGL1 (asparaginase and isoaspartyl peptidase 1)
- AVEN (apoptosis and caspase activation inhibitor)
- BMP3 (bone morphogenetic protein 3)
- C5 (complement C5)
- CAPG (capping actin protein, gelsolin like)
- CBLL1 (Cbl proto-oncogene like 1)
- CCND2 (cyclin D2)
- CDC40 (cell division cycle 40)
- CDHR1 (cadherin related family member 1)
- CEP76 (centrosomal protein 76)
- CPD (carboxypeptidase D)
- CST6 (cystatin E/M)
- DAPK1 (death associated protein kinase 1)
- DYNC2LI1 (dynein cytoplasmic 2 light intermediate chain 1)
- EI24 (EI24 autophagy associated transmembrane protein)
- EIF1AX (eukaryotic translation initiation factor 1A X-linked)
- ENDOU (endonuclease, poly(U) specific)
- ERLIN1 (ER lipid raft associated 1)
- FAM234B (family with sequence similarity 234 member B)
- FOXRED2 (FAD dependent oxidoreductase domain containing 2)
- GOLGA2 (golgin A2)
- HAVCR1 (hepatitis A virus cellular receptor 1)
- HSD17B11 (hydroxysteroid 17-beta dehydrogenase 11)
- HTR5A (5-hydroxytryptamine receptor 5A)
- INVS (inversin)
- ITIH3 (inter-alpha-trypsin inhibitor heavy chain 3)
- KRT4 (keratin 4)
- MAGOHB (mago homolog B, exon junction complex subunit)
- MPZL1 (myelin protein zero like 1)
- PTK2B (protein tyrosine kinase 2 beta)
- RBM15B (RNA binding motif protein 15B)
- SMC1A (structural maintenance of chromosomes 1A)
- SMNDC1 (survival motor neuron domain containing 1)
- SNCA (synuclein alpha)
- SYNGR3 (synaptogyrin 3)
- TCERG1 (transcription elongation regulator 1)
- TRPM3 (transient receptor potential cation channel subfamily M member 3)
- UBE2C (ubiquitin conjugating enzyme E2 C)
- UBQLN2 (ubiquilin 2)
- WASHC3 (WASH complex subunit 3)
- XK (X-linked Kx blood group antigen, Kell and VPS13A binding protein)
- XPO7 (exportin 7)

Down-regulated or lower (21):
- HADHA (hydroxyacyl-CoA dehydrogenase trifunctional multienzyme complex subunit alpha)
- DPY19L2P2 (DPY19L2 pseudogene 2)
- GINS2 (GINS complex subunit 2)
- COL11A2 (collagen type XI alpha 2 chain)
- DHRS2 (dehydrogenase/reductase 2)
- EML3 (EMAP like 3)
- DNAJC1 (DnaJ heat shock protein family (Hsp40) member C1)
- CADM4 (cell adhesion molecule 4)
- IGHM (immunoglobulin heavy constant mu)
- TNFRSF4 (TNF receptor superfamily member 4)
- ZNF586 (zinc finger protein 586)
- CENPC (centromere protein C)
- ZNF79 (zinc finger protein 79)
- BRF2 (BRF2 general transcription factor IIIB subunit)
- DNPH1 (2'-deoxynucleoside 5'-phosphate N-hydrolase 1)
- NTRK2 (neurotrophic receptor tyrosine kinase 2)
- AKR1C1 (aldo-keto reductase family 1 member C1)
- HSPH1 (heat shock protein family H (Hsp110) member 1)
- NRP1 (neuropilin 1)
- CDC42BPA (CDC42 binding protein kinase alpha)
- MELK (maternal embryonic leucine zipper kinase)

Gene list: CPC016 A375 6H-chloroxine-10.0
